Organism: Homo sapiens
Source: Enrichr library L1000 Kinase and GPCR Perturbations
Set type: genes differentially expressed after knockdown, knockout, mutation or overexpression of the named gene
Resource: https://clue.io/

Up-regulated or higher (300):
AAR2, ABCF3, ACADL, ACOX3, ADAM15, ADAMTS13, ADO, AFF2, AGGF1, ALX1, ANGEL1, ANP32A, ANXA2P3, APC, APH1A, APOBEC3A, APP, ARL15, ART3, ATF5, ATP2A1, ATP2A2, ATP5F1A, B3GALT2, BAX,
BSG, BTF3P11, C9ORF38, C9orf40, CABP2, CACNA1G, CACNB2, CBLB, CBX5, CCAR2, CCDC144A, CCDC181, CCL24, CDC14A, CDKN2D, CEND1, CFAP43, CHMP6, CHTOP, CLEC7A, CLSTN3, CMAS, COL4A3, COX6A2, CRX,
CST4, CTSE, CXCR2, CYLC1, DBP, DCAF4, DCAF8, DDX25, DHX38, DKK3, DLG2, DPH5, DPY19L2P2, DRC3, DRICH1, EEA1, EEF1A1, ELOC, EMC2, EMILIN2, EMSY, ENTPD1, EPB41L5, EPHB1, EVA1B,
FABP7, FAM13C, FAM182B, FCAR, FKBP14, FLAD1, FLG, FOSL2, FPR2, FPR3, FRMPD4, FUS, FXN, GALR1, GALT, GDAP1, GK, GLS, GM2A, GON4L, GPATCH4, GPM6B, GPR22, GPR32, GPR75,
GPT, GRIA1, GRID2, GUF1, H2AC4, H2BC3, H3-4, HABP4, HERC4, HES2, HGF, HMGN2, HNF1B, HNRNPF, HSPA6, HTR2A, ISOC2, ITGA2B, KCNJ9, KCNV1, KDM4C, KDM4D, KDM5A, KHDC4, KHSRP,
KIF24, KLHL26, KRT9, LEPROTL1, LINC00328, LINC01565, LOC100130354, LONRF3, LRP1B, LRTM1, MAD1L1, MAF, MAGEA8, MAP1A, MAP2K5, MAP2K6, ME2, MED25, MGAT4C, MOB3B, MOGAT2, MORN1, MOSPD3, MRPS18A, MRPS18C,
MTRR, MYCNOS, MYL1, MYL2, MYOZ1, NADK, NASP, NDRG3, NDRG4, NEB, NF2, NIF3L1, NOC4L, NOS1, NRDC, NRDE2, NRIP2, NTF3, NTN3, NUP62CL, OBSL1, OCLM, OCM2, OR2H2, ORC3,
OXSM, PAGE4, PAQR6, PCBP2, PCDH11Y, PCGF3, PDAP1, PDCD11, PEX5, PHKG2, PHLDA2, PID1, PKIG, PLCH1, PMFBP1, PMPCA, PNP, POLR3C, PREPL, PRR14L, PSG11, PSMA3, PTPN2, PWAR5, PYGO1,
QTRT1, RAB31, RAB33A, RAD52, RAMP2, RAPGEFL1, RARB, RASGRP3, RBM6, RIC3, RINT1, RLN1, RNF146, ROPN1B, RRH, SBSPON, SCAND2P, SCN4A, SEC14L5, SECTM1, SERINC3, SERPINB8, SHFL, SHOX, SLC12A6,
SLC22A2, SLC25A4, SLC38A1, SLC5A4, SLCO1A2, SMCHD1, SMG5, SMIM2, SNRNP35, SPRR1B, ST6GALNAC2, ST8SIA1, STAT1, STEEP1, STMN2, STX8, STYXL1, SUB1, SYNPO2L, TBC1D2B, TBXA2R, TCF25, TCTN1, TESPA1, TFIP11,
TMEM158, TMEM254, TMEM40, TNFRSF8, TNNI3K, TNNT1, TOMM70, TPK1, TPP2, TPT1P8, TRAPPC9, TRIM17, TRMT9B, TRPA1, TRPC4AP, TSEN2, TSR1, TUB, TUBA1B, TUBA3D, UBE2K, UBE2W, UBIAD1, UBXN2B, UCHL5,
USP49, VHL, VILL, VPS53, WDR7, WDR73, XAB2, XIAP, XK, XPNPEP2, XRCC4, XYLB, ZCCHC10, ZDHHC14, ZFP2, ZFYVE26, ZKSCAN3, ZNF195, ZNF235, ZNF32, ZNF41, ZNF440, ZNF484, ZNF710, ZSCAN26

Down-regulated or lower (300):
ABCB9, ACKR2, ACSL3, ADAM20, ADGRE5, AGFG2, ANXA9, APOL2, AQP2, AQP6, ARHGEF40, ART4, ASIC4, ASTN2, ATG3, ATP5PO, ATP6V0E1, AURKC, AVPR2, BLMH, BMP1, C1QB, C2orf68, CAPN5, CASP4,
CASR, CD300A, CD38, CD82, CEP57, CFL1, CHRNE, CHST7, CLCNKB, CLDN14, CLSTN1, CNTFR, COMMD9, CORO2A, COX6A1, CP, CPLX2, CRHR1, CRHR2, CSH2, CTRL, CYP1A2, CYP2C19, CYP2R1, DAG1,
DCLRE1B, DERA, DESI1, DIAPH1, DNAJC15, DNAL4, DPYSL4, DRP2, ECD, ECE2, EDA2R, EEF1G, EIF4ENIF1, ELF2, ELP6, ENO2, EP300, ESRRB, EXOC2, EXTL3, FAM215A, FBN1, FBXO3, FEM1C, FEV,
FGF16, FOXD3, GABBR1, GATA1, GATA3, GCGR, GEMIN7, GET1, GFRA3, GIGYF2, GLP2R, GNAS, GOLGA1, GOLGA2P5, GPR161, GPR50, GPX3, GRIP2, H3-3B, H6PD, HCG9, HLA-DOA, HLCS, HNF4A, HNRNPU,
HTR1F, HYDIN, IDUA, IGFBP1, IL10RB, IMMT, IMPDH1, INPP5J, INTS5, IPCEF1, IRF2, ITGB5, IVD, KANK3, KCNE1, KCNH4, KDM3B, KDM5B, KIAA0087, KIR3DX1, KLKB1, KMT2A, KMT2D, KYAT1, LAIR2,
LIMK1, LMO1, LOC100129250, LOC100286895, LOC100506571, LRRFIP1, LRRN2, LTC4S, LY6G6E, MACF1, MAMLD1, MAP3K2, MASP2, MAST1, MCF2L, MED14, MED16, MED31, MELTF, MEN1, MFAP4, MGAT1, MIA3, MMP17, MRPL57,
MSX1, MUC7, NAA40, NCKAP1, NCOR2, NECTIN1, NEDD4L, NEU2, NISCH, NKX2-8, NOL12, NUMA1, OR12D2, OR1F1, OR2S2, OR52A1, OSBPL10, OSGIN1, PAFAH1B2, PAK1, PARVB, PAX7, PDCD1, PEPD, PGM1,
PHLDA1, PIGF, PIMREG, PIP5K1C, PKLR, PLEC, PLEKHM2, PLPPR2, PLXNA3, PML, POLD4, POLDIP2, PPP2R5A, PRAMEF11, PRKAR2A, PRKCI, PRSS3, PSMC3IP, PSME1, PVR, R3HDM4, RAB3D, RAB6A, RASAL1, RBMS3,
RCVRN, RDH16, REEP5, REPS1, RHOQ, RHOT2, RIC8B, RNF113A, RNF126P1, RNF185, RPL10L, RPL19, RPS13, RPS2, RPS29, RSRC2, RUNX2, S100A3, SAC3D1, SACM1L, SAMD4A, SARDH, SEC61A1, SECISBP2, SEPTIN8,
SGK2, SH2B1, SHMT1, SIK2, SLC22A1, SLC25A38, SLC25A44, SLC67A1-AS, SLC7A1, SLC9A1, SLC9D1, SMARCD1, SMPD1, SNW1, SNX29, SORBS3, SOS2, SOX18, SPDL1, SPEN, SPN, SPSB3, SRP14, SS18L2, STAU1,
STMN1, STN1, SUOX, SYNE2, SYNGR3, TAF6L, TAFAZZIN, TAL1, TBL1Y, TBX4, TBX5, TCF15, TEAD3, TERT, TEX264, TGFB1I1, TIMP3, TJAP1, TLE3, TLK1, TLR1, TLX2, TMEM131, TMOD3, TOPORS,
TPRA1, TPT1, TRIM46, TSPY1, TTC38, TUFM, UBE2D2, UCP3, UNC119, URGCP, URM1, WASHC5, WDR26, WDR48, WDTC1, XPC, ZC3H15, ZDHHC3, ZDHHC6, ZNF211, ZNF408, ZNF507, ZNF76, ZNF771, ZW10

Gene set: GPR148 knockdown 96h HT29
